CXCL8 OE human GSE39999 sample 1561
Homo sapiens, Enrichr library Gene Perturbations from GEO

Study: GSE39999
Set type: genes differentially expressed after knockdown, knockout, mutation or overexpression of the named gene
Resource: http://www.ncbi.nlm.nih.gov/geo/

Up-regulated or higher (282):
LOC400927, H3C1, RP1, CNN1, PDZD4, OR7E24, APCDD1L, SACS, GLI1, FOXI1, LOC100507345, LINC00293, E2F8, HS3ST2, LHFPL6, EME1, CCN3, TLDC2, DHRS11, PHLPP1, FAM223B, LINC02716, LOC101929441, CST9L, LOC100507277,
KIF18B, TH, MUC16, SGCA, FAM241B, TOP2A, CHML, PDZRN4, PRG2, LIMS3, LINC00691, HCP5B, LRRC4B, MAGEE2, ANKRD44-IT1, LINC01226, LOC643549, LOC101927865, LOC101927948, HERC2P3, HSPA13, H4C10P, PRC1, TRIM61, APOC1,
SLC7A11, GCNT3, MS4A6E, LOC284570, CCIN, MYOZ1, CHST11, CATSPERD, ACSBG2, ITPRID2, TIAM1, TGM4, DACT1, G0S2, FZD6, SLITRK1, PDLIM1, TNC, H1-9P, NECTIN3, SLC38A2, NCAPG, GPR137C, TRARG1, MALAT1,
INSIG1, RASGEF1C, ICAM1, BAAT, RNF150, UHRF1, LINC00242, C10orf55, HJURP, LRRC37A, TNNI3K, FCGR1BP, CES1P1, SOX8, FGF17, ST7-AS1, ANKRD18B, BIRC7, LOC100131170, ALMS1-IT1, DCAF16, EPS8, C14ORF56, PLA2G4A, LOC100133920,
IL1RN, RNF39, BEX2, ARRDC4, KREMEN2, HDAC10, LCMT1-AS2, KCNE5, LINC02877, MEF2A, SLC10A2, RRM2, NUP160, SCN4A, ZMIZ1-AS1, CENPK, SLC7A11-AS1, HAO2, LOC646482, KRTAP3-1, TUBA8, LOC441167, EYA2, LINC00852, ADAMTSL5,
LPL, TUBB6, DUSP6, LOC100240735, UCK2, FZD4, ETV5, MRLN, PENK, SLC9A7, TYMS, GRIN3B, TUSC8, PTX3, IL1R1, PLSCR4, NLRP8, BUB1B, ANXA8, FLJ16779, CALML5, ANLN, PLCD4, SPPL2C, TCERG1L,
POU3F3, SHCBP1, CPT1C, DDN, LINC00867, CYP11A1, KIF14, APOBEC3B, REXO1L1P, SLC28A3, TNFRSF12A, MINDY4, TCL1B, PROP1, KCNN4, PCLAF, CDH18, ADH7, LOC100287628, CCL27, LOC286189, CCNE2, LTB4R2, TIMP3, SPAG1,
FLJ22184, STATH, TCAM1P, MC3R, CRABP2, KCNIP2-AS1, CCL2, SPIN4, NCR3LG1, OVOS2P, CCL4, MATCAP2, CA2, CYAT1, TEX36, KIAA1661, NBAT1, SYCP2L, TPM4, ATXN7L3B, GABRE, C1orf74, ALDH1A3, AADACP1, MIR4435-2HG,
PKMYT1, MAS1L, CDK1, PDILT, AHRR, LOC100506128, USP12, CCDC60, BOD1L2, ZNF804A, DCSTAMP, F10, CXXC5, BAMBI, ATP6V1A, IFNA16, RRAD, MT-CO3, NDP, RNF182, ENC1, DEFB105A, ABCD3, GMPR, MIR22HG,
DUSP9, LOC100505729, LOC283516, RNF24, CCL7, LOC253044, PIP4P2, OPTC, GAGE8, KIF18A, FAM107B, SACK1E, CEBPA-DT, LOC100507600, CCL1, MSMO1, SNTN, TLR2, CLEC5A, IL1RAP, AS3MT, PPARG, L2HGDH, MRGPRX2, LOC728084,
LOC285300, PAMR1, CNIH3, RSPH10B, LRRC70, CBFA2T3, LONRF3, IL17D, UGT1A9, TMEM132C, AQP11, PIGW, LINC01220, FRRS1, DGKI, BDKRB1, FOXM1, PAGE1, XAGE1B, PLPPR3, KCNJ18, TTC32, CSN1S2AP, LOC101929645, LOC100507235,
CEP55, LOC286367, TTTY1, EEIG2, LOC100505478, LOC339760, LOC101929657

Down-regulated or lower (318):
ABCA6, ABCA9, ACAD11, ACSM3, ADAM1A, ADAMTS3, ADIPOQ, AIG1, ALKAL2, ALLC, AMH, ANGPTL4, ANKRD26, ANP32A-IT1, APOBEC3A, ARFIP1, ARHGAP42, ASB17, ATF6B, ATG16L2, ATG4C, AUH, B3GAT2, BBS10, BBS7,
BCO1, BPHL, BSN, BST1, C2orf76, C2orf92, C5, CAHM, CALHM6, CAPN3, CBR4, CCDC121, CCDC146, CCDC170, CCDC77, CCL26, CD163L1, CD2, CD24, CD38, CD69, CD93, CFAP107, CFI, CHL1-AS2,
CHRNB4, CHRNG, CLHC1, COL15A1, COL23A1, COX17, CPA6, CPLANE1, CREM, CSTF2, CXCL10, CXCL11, CXCL8, CYP4Z1, DDX17, DENND2B, DENND4B, DEPDC1B, DGKH, DHRS2, DLGAP4-AS1, DNAAF11, DNASE1L3, DPP10-AS1, DPY19L2P3,
DUOXA1, DUSP4, DZIP3, EEF1AKMT1, EFHB, EHHADH, EIF3C, ELL3, ELP4, ENDOU, ENO1-AS1, ENTPD4, EPHX4, ERGIC1, ERMAP, ERMARD, ERV3-2, FAM228B, FAM43B, FBXO16, FBXW4P1, FGF7, FGG, FHIT, FIGLA,
FIRRM, FLJ11710, FLJ13744, FLJ31104, FLJ36848, FOXD2, FRAT1, FRMPD1, FXYD7, GABRA3, GARIN2, GCNA, GDPD1, GGT5, GIMAP4, GIMAP8, GOLGA6A, GPR171, GPR34, GPR61, GPRASP2, GZMA, GZMH, GZMM, H2AC11,
HERC1, HERC2P9, HEXIM2, HMOX1, HYAL1, IFI27, IFIT1, IFIT2, IFT70A, IFT74, IGFL1, IGIP, IL10RB-DT, IL12B, IRAK1BP1, ITPR1-DT, KCNJ6, KIF23, KLRC4, KLRD1, KRTAP4-6, LEFTY1, LINC00355, LINC00543, LINC00607,
LINC00639, LINC00659, LINC01355, LINC01419, LINC01560, LINC01619, LLGL2, LOC100129890, LOC100131541, LOC100131655, LOC100132077, LOC100132735, LOC100286909, LOC100286925, LOC100287877, LOC100289230, LOC100505937, LOC100505971, LOC100506245, LOC100506325, LOC100506813, LOC100506922, LOC100506974, LOC100507100, LOC100507153,
LOC100507265, LOC100507486, LOC100507557, LOC100507642, LOC100508797, LOC100509703, LOC101927438, LOC101927641, LOC101928043, LOC101928201, LOC101928231, LOC102606465, LOC145474, LOC153684, LOC283856, LOC388820, LOC389332, LOC389765, LOC441124, LOC644656, LOC647323, LOC729218, LOC729307, LOC730101, LTV1,
LXN, LYRM9, MAGEA12, MANSC1, MAP1LC3C, MAP3K4, METTL21A, MGAT4D, MIR155HG, MLNR, MMP1, MOCOS, MS4A5, MX2, NEDD4, NFIL3, NIT1, NME8, NMRK1, NPW, NUDT16L2P, NUP50-DT, OLMALINC, OMA1, OR1D2,
OR51J1, OSR2, PCAT7, PDHA2, PIBF1, PJVK, PLA2G2F, PLEKHA7, PLEKHG4, PLGLA, PLGLB1, PPP1R17, PPP3R1, PRIMPOL, PWAR5, PYY2, RAB40A, RAB9B, RAD9B, RBM14-RBM4, RBM24, RBM26-AS1, RBM6, RGL4, RHPN2,
RRH, RSAD2, RSRP1, S100A3, S100G, SAMD9, SATB2, SCP2D1, SEMA4A, SH3GL2, SKAP1, SLC16A10, SLC16A9, SLC35E2A, SLC40A1, SLCO2B1, SLITRK5, SLX4IP, SND1-IT1, SNHG5, SNORA28, SRBD1, TACR3, TAF13, TBC1D19,
TBC1D32, TCP11, TDRKH, TENT5D, TEX36-AS1, TIGD1, TLR5, TMEFF1, TMEM116, TMEM266, TMEM272, TMEM71, TMLHE-AS1, TMTC2, TNFSF4, TOB1-AS1, TRH, TRIM5, TRMT13, TSGA10, TSPAN7, TTC9C, TXLNGY, UNC5CL, USP27X-DT,
USP40, USP51, USP9Y, WBP2NL, ZCCHC7, ZFAND4, ZNF177, ZNF180, ZNF22-AS1, ZNF230, ZNF257, ZNF285, ZNF404, ZNF415, ZNF441, ZNF442, ZNF566, ZNF785
